# IQ 1_NCI-H2347

Organism: Homo sapiens
Source: Harmonizome dataset Tahoe Therapeutics Tahoe 100M Perturbation Atlas
Set type: drug perturbation
Association: gene-drug perturbation associations by differential expression of gene following drug perturbation
Measurement: gene expression by RNA-seq

IQ 1 perturbation in NCI-H2347 cell line (Tahoe Therapeutics)

Increased expression (100):
ACTG1, ITGA2, HSP90AA1, YWHAZ, NDRG1, LAMC2, SDC4, LAMB3, FN1, POTEF, IGFBP3, LMO7, PLEC, MYH9, RALGPS2, VEGFA, TMSB4X, EGR1, SMAD3, DCBLD2, ASPH, SMURF1, SAMD4A, HSPA8, BHLHE40,
ZFP36L1, KRT8, TRIO, MT2A, MAP1B, G0S2, MACF1, MSN, MYO5B, EEF2, HSP90AB1, CALR, AREG, KRT18, DTNA, ATP2B4, ADM, CTSB, RBM25, PABPC1, SEMA3B, FLNA, IGF2BP2, MCL1, CD44,
ERBIN, PPARD, ANXA2, HIVEP2, GAPDH, DDIT4, SERPINB1, QSOX1, TMSB10, KRT7, INPP4B, RCOR1, TPM3, CDCP1, AHNAK, TJP1, PLAUR, DUSP6, SLC2A1, GPRC5A, PLAU, MAP3K9, SH3KBP1, BRD2, DSPP,
ABTB2, NFKB1, MBOAT2, HSP90B1, JUP, EZR, FAM107B, PKM, ELL2, TOP1, RPN1, GRB10, RICTOR, ARRDC3, FHIP1A, CLDN4, KRT19, MICAL3, EHBP1L1, TEAD1, PPP1R15A, ANO6, SEC23A, RASAL2, SEMA3A

Decreased expression (100):
HSPA5 RPL35A TPT1 RPL34 LIMCH1 FTL RPS25 FBXO32 RPLP0 PTMA SQSTM1 LPP CANX RPS23 RPS16 RPL37 RPS8 RPL9 ALCAM RPS6 RBPJ RPL31 RPL11 MGST1 RPL37A
RPLP1 RPL30 VIM RPS29 MARCHF6 RPS24 ZNF292 RPL27A PARP14 RPS12 NAMPT RPS27A HMGB2 RPS11 KLHL24 RHOBTB3 NAP1L1 RPS20 EEF1D AOPEP CTSD RPS13 SLC5A3 ZBTB20 RPS5
SLC34A2 RPL15 TAF1D ARID4B TFG KDM3A RAD21 RPL12 FBXO34 COL8A1 RPL38 STEAP4 TOP2A ARL6IP1 RPLP2 MATR3 KDM5B RPS27 RSL24D1 RTN3 RPL7 TMEM123 SSBP2 SOD2 NPC2
PHF3 ARHGAP20 CCSER1 GNAS SCD FHIT TTC3 APOLD1 RPL26 RBM39 ZBTB10 PPCDC MRPS6 CALM2 FUT8 RPS10 MBNL2 RPL28 FOXN3 CNOT2 RPL36A SCAPER RIPK2 RLF UQCRB
